Organism: Homo sapiens
Source: BioGRID ORCS
Library: Human CRISPR Metabolic Gene Knockout Library (CRISPRn, knockout, Cas9)
Format: Pool, positive and negative selection
Genes scored: 2978
Analysis: Differential CRISPR score
Hit criterion: Score.1 (CRISPR Score (CS)) >= 2.0 OR Score.1 (CRISPR Score (CS)) <= -2.0
Study: Weiss-Sadan T (2023), PMID 36841242

Hits (5):
- SCO2 (synthesis of cytochrome C oxidase 2): CRISPR Score (CS) -2.13
- FDXR (ferredoxin reductase): CRISPR Score (CS) -2.27
- UGT1A6 (UDP glucuronosyltransferase family 1 member A6): CRISPR Score (CS) -2.67
- DTYMK (deoxythymidylate kinase): CRISPR Score (CS) -2.76
- ITGAV (integrin subunit alpha V): CRISPR Score (CS) -2.85

Screen: Increased/decreased drug resistance in Calu-6, KI-696 (KI696) 1.0 µM
Authors screened a metabolism targeted library for genes that showed increased resistance (pos CRISPR score) or decreased resistance (neg CRISPR score) to the NRF2 activation drug, KI696, upon KO in a KEAP1-dependent cell line
Cells: Calu-6 (Lung Cancer Cell Line)
Setup: Drug Exposure, 11 Doublings, KI-696 (KI696) 1.0 µM
Phenotype: response to chemicals
